# BB-73-OX38_1uM

Organism: Homo sapiens
Source: Harmonizome dataset NIBR DRUG-seq U2OS MoA Box Gene Expression Profiles
Set type: drug perturbation
Association: gene-drug perturbation associations by differential expression of gene following drug perturbation
Measurement: gene expression by RNA-seq

Dose=1uM, R-1663, Known FactorXa inhibitor targeting F10 (Novartis, 24849206)

Increased expression (1):
CSNK2B

Decreased expression (1):
SLC25A3

Link: https://pubchem.ncbi.nlm.nih.gov/compound/24849206
